Organism: Homo sapiens
Source: Harmonizome dataset NIBR DRUG-seq U2OS MoA Box Gene Expression Profiles
Set type: drug perturbation
Association: gene-drug perturbation associations by differential expression of gene following drug perturbation
Measurement: gene expression by RNA-seq

Increased expression (1):
- UBASH3A (ubiquitin associated and SH3 domain containing A)

Gene list: AD-86-XL96_0.1uM
Dose=0.1uM, Lansoprazole, H+/K+-ATPase Inhibitors targeting ATP4A, ATP4B (Novartis, 3883)
Link: https://pubchem.ncbi.nlm.nih.gov/compound/3883
